# GPR146 knockdown 96h A549

Organism: Homo sapiens
Source: Enrichr library L1000 Kinase and GPCR Perturbations
Set type: genes differentially expressed after knockdown, knockout, mutation or overexpression of the named gene
Resource: https://clue.io/

Up-regulated or higher (300):
ACKR5, ADAMTS20, ADAMTSL4, ADCY10, ADCY9, ADGRL4, ADRA1A, ADRA1B, AFAP1, AGRP, ANP32CP, AQP2, ARHGAP4, ARMC9, ASMTL-AS1, ATP10A, ATP8B3, B4GALT2, B9D2, BACH2, BAHD1, BCL2, BCO1, BIN3-IT1, BLZF1,
BNIP1, BPESC1, BPNT1, BRD1, BTBD8, BTG4, BTN2A1, C22orf46P, C3orf36, CA5A, CABP5, CACNG3, CCAR2, CCDC181, CCNT1, CCPG1, CDC73, CDH8, CDHR2, CDIP1, CEACAM4, CFAP70, CHMP1B, CHRNB4, CIC,
CLCA3P, CNTN5, CPN1, CSF3R, CSH1, CSH2, CSHL1, CYP4F11, CYRIB, CYSLTR1, DBF4B, DBT, DCC, DHPS, DKFZP434C153, DMC1, DNAJC7, DOC2A, DRICH1, DUSP21, E4F1, ETAA1, ETFDH, FAABTP, FAM13C,
FAM204A, FAM215A, FARP2, FBXL18, FBXO4, FBXO40, FBXO42, FER, FMNL1, FOXD3, FOXF1, FRS2, FRYL, GABRB1, GABRR1, GADD45GIP1, GALR2, GAN, GGA3, GH2, GNB1L, GNGT1, GNL3LP1, GNRH1, GPATCH8,
GPER1, GRK4, GTF2B, GTPBP1, HDAC11, HIF3A, HPS6, HS3ST3B1, HYI, IGHMBP2, IREB2, ISYNA1, ITGB1, ITIH3, JCAD, JHY, KAZN, KCNA2, KCNK13, KHDC4, KIR2DL2, KLHL21, KLRG1, KRTAP9-9, LCOR,
LIN37, LINC00588, LINC01587, LMOD1, LOC100131298, LOC100287483, LOC145678, LOC441204, LRCH1, MADCAM1, MAP3K10, MAPKAPK2, MARS1, MAU2, MCRS1, MED22, MED31, METTL22, MFSD6, MGC4859, MIEF1, MLNR, MMP27, MSH4, MTAP,
MTHFD2L, MTOR, MUSK, MYB, MYF5, MYO5A, NBR2, NCAM1, NCLN, NDST3, NEK3, NEUROG2, NPHP1, NR1H2, NR1H4, NR2E1, NR3C1, NT5C2, NTRK1, NUDT11, OBI1, OBSL1, OGFOD3, OR2B2, OR2F2,
OR7C2, OR7E47P, OR7E87P, OSGIN2, PARP11, PCDHB17P, PCGF1, PDE6B, PDX1, PKD2L2, PLEKHM1, PMAIP1, PNRC1, POLR1HASP, POM121, POU1F1, PPP2R3A, PRO2012, PSG11, PTGER3, PTH, PTTG2, QTMAN, RAB40AL, RABEP1,
RAD50, RAD54B, RAF1, RAVER2, RBM22, RBM34, RBMXL2, RFX3, RGS3, RHBDF2, RIPK1, RNF14, RNF2, RNF31, RPGRIP1, RPL37, RPL7, RPS3A, RRN3P1, SAMD14, SAYSD1, SCAPER, SEC24B, SEC31B, SEMA3F,
SERPINF2, SETDB1, SH3GLB1, SHH, SHOX2, SIKE1, SLC22A11, SLC2A1, SLC38A10, SLC66A3, SLC6A11, SMIM8, SOX18, SPICE1, SPIDR, STARD8, SUV39H2, SYT17, TAL1, TAS2R7, TAS2R8, TAS2R9, TBX6, TEC, TEX12,
THNSL1, THPO, TIMM44, TMA16, TMEM238L, TMOD2, TNP2, TOB2, TRIM23, TRIM52, TRMT44, TRMT9B, TTI2, TTLL1, TTTY2, UBQLN3, ULBP1, ULK1, UNKL, UTP25, VASH1, VIPAS39, VPS33A, WDTC1, WIPI1,
WNT3, ZBED4, ZFAND3, ZFP37, ZNF205-AS1, ZNF221, ZNF268, ZNF287, ZNF343, ZNF355P, ZNF362, ZNF467, ZNF480, ZNF493, ZNF552, ZNF574, ZNF668, ZNF695, ZNF696, ZNF749, ZNF770, ZNF780B, ZNF787, ZPR1P1, ZXDB

Down-regulated or lower (300):
AASS, ADAM19, ADCY1, ADM2, AGMAT, AKAP5, AKAP8, ANAPC13, ANTXR1, ANXA4, AOC4P, AOPEP, APEX1, API5, APOLD1, ARF3, ARFIP2, ARL6IP4, ARMC6, ARNT2, ASAP1-IT1, ATG16L1, ATP6V1F, ATXN7L1, BARX2,
BCAS4, BUB1, C14ORF56, C14orf93, C6orf47, CA5BP1, CACNA1B, CALM1, CAMSAP1, CBLB, CBR1, CCL17, CCNB1, CCR1, CD226, CD248, CD28, CD70, CD82, CDC25A, CDC50A, CDK5RAP3, CDKN1C, CDKN2B, CFAP20,
CHRNE, CIAPIN1, CLCN5, CLCNKB, CLN5, CLTC, CNOT1, CNPY2, COA1, COA7, COPS7B, COX4I1, COX6A1, COX6B1, CPA2, CRY2, CSK, CSNK1G2, CSTF2, CTNS, CTSL, CTSV, CYLC1, CYP24A1, DBH,
DCBLD2, DCTN2, DDIT3, DNMT1, DOCK1, DSG2, E2F1, EBP, EEF1AKMT2, EIF2B1, EIF4EBP2, ELAC1, ELP6, ERN2, ESR2, EXOG, EXT1, F2RL3, FAF1, FAM111A, FAM120A, FAM162A, FBRS, FGF6, FGR,
FLNB, FOXM1, FTSJ1, GABRG3, GADD45A, GCNT3, GLI1, GLUD2, GNA11, GOLGA2P5, GOLGA8A, GPR65, GPRC5A, GRB10, GTF3C2, HADHA, HAUS5, HCCS, HEXA, HFE, HNRNPUL2, HUNK, IGHG1, IL4, IMMT,
INPP5B, INPP5E, IPO7, ITGAE, ITPRID2, JOSD1, KCNC2, KCNJ13, KIF1C, KIR2DS5, KLF12, KLRA1P, KPTN, KRT32, LHX5, LMO7, LMTK2, LNPEP, LOC254896, LOC339290, LOC646934, LRRC20, LRRC40, LRRFIP2, LTBP2,
M6PR, MAP3K2, MATR3, MBTPS2, MCTS1, MEN1, MEST, METTL1, MIA, MIA2, MIS18A, MLEC, MNAT1, MSL1, MTHFR, MTNR1B, MYL10, MYRF, NAALADL1, NABP1, NAGLU, NCAPH, NCOR1, NDUFA3, NDUFB1,
NDUFB11, NFRKB, NPAS1, NPAT, NPPB, NPTN, NSA2, OGG1, OPN3, ORMDL2, OXA1L, PCNX1, PDPK1, PDPR, PGK1, PHB2, PIDD1, PIGF, PIGV, PKN1, PLOD3, PLPPR4, PNMA2, POLQ, POP5,
PPA1, PPFIBP2, PPOX, PRAF2, PRDX6, PREPL, PRR16, PSD, PSD4, PTPN18, PTPRJ, RAB7A, RAC3, RECQL5, RIMBP2, RIN1, RIPOR1, RNASEH1, RNF141, RPL27, RPL3, RPLP1, RPS20, RPS25, RRAGC,
RRM1, RRM2, RRP7A, RTL8C, SCEL, SEMA4F, SEPTIN10, SEPTIN11, SF3B3, SIRPB1, SLC12A4, SLC17A5, SLC35B1, SLC37A1, SLC4A7, SMAD5-AS1, SMPD1, SNED1, SP140, SP2, SPG21, SPHK2, SPP2, SPR, SRRT,
SS18L2, STX3, SUCLG1, SZRD1, TACC1, TADA3, TAF10, TECR, TEX261, THADA, THOC1, THTPA, TIMM10, TLCD3A, TLR6, TLX1, TMEM109, TMEM126B, TMEM258, TMEM80, TNPO1, TOLLIP, TRAM2, TRIM48, TSR2,
TTC17, TTLL3, TUBG2, TXNRD1, UBE2E3, UBE2M, UBE2V2, UQCRC1, UQCRH, UXT, WAS, WASHC3, WDR59, WIPF1, WNT16, XYLB, ZBTB32, ZC3H7A, ZDHHC6, ZGPAT, ZHX3, ZNF3, ZNF385D, ZNF692, ZNF821
